A549_Obatoclax Mesylate_10µM_24h
Homo sapiens, Harmonizome dataset Sci-Plex Drug Perturbation Signatures

Obatoclax Mesylate 10µM perturbation in A549 cell line at 24h timepoint (Sci-Plex)

Set type: drug perturbation
Association: gene-drug perturbation associations by differential expression of gene following drug perturbation
Measurement: gene expression by RNA-seq

Increased expression (500):
ALDH3A1, TXNRD1, GAPDH, SQSTM1, MAP1B, SCD, NQO1, FTL, CYP1B1, SPTBN1, MUSK, KRT81, RPLP1, LOC112694756, PKM, VIM, AHNAK2, RPL13A, RPS16, UBC, ANKRD11, YWHAB, GFPT1, FMNL2, SLC38A1,
RAB3B, FNDC3B, UBL4A, UBASH3B, FTH1, NRG1, RPL15, DENND4C, TMEM156, RAI14, MAP4, KPNB1, HIPK2, TIPARP, PLEC, TRIO, CYB5B, TKT, EREG, KTN1, MKLN1, GCLM, NTN4, ZFP36L1, CEP350,
ACTG1, FDPS, RORA, TMSB10, TCF7L2, ACSS2, HSP90AA1, AKAP12, LDHA, MRPL13, PIK3C2A, PABPC1, UBB, FASN, RPL28, RB1CC1, RPL37A, NRIP1, HSPA5, ELF3, PRDX1, CDC42BPB, AGFG1, LPIN1, NR3C1,
AUTS2, RPS8, MTDH, MYADM, GRB2, HMGA1, ALCAM, PCDH9, PTGS2, BMERB1, VPS72, USP34, LARP1, TJP1, CAVIN1, GLIS3, DSTN, AKAP13, CEMIP, TPM3, MMAB, ATP2A2, ENO1, IARS1, RPL12,
GCLC, RPL38, TMEM41B, KIAA0319L, AKR1C1, MBNL1, HNRNPU, SQLE, LMO7, RSL1D1, RPL23A, BNIP3L, HSP90B1, DHCR7, ECPAS, IRAK2, ASPH, RPSA, RPS5, TPI1, CANX, NAMPT, ITGB5, RACK1, MYO9A,
CCNI, KAT6B, VGLL4, NFE2L1, HMGCS1, RPS6, UNC13A, WNT7B, RPS2, LDLR, PCNX2, TUBA1B, XRCC5, GOLGA2, SH3KBP1, RPL27A, KCTD1, NRP1, ARHGAP5, APP, NPEPPS, NAA25, DDIT4, EEF1D, KMT2A,
GNAS, RSF1, PIGL, HSPA8, SFTPA2, SLK, ATXN1, RPS9, COPA, DNM3, RNPS1, RBCK1, EEF2, PRRC2C, EIF5AL1, RPL27, NPC1, FOXO1, NR6A1, CLASP1, H3-3B, NCOA3, TSEN2, CXXC1, DSPP,
CBFA2T2, HSPB1, GBE1, EIF4B, ZFR, EML4, EIF1, HERC1, ATP2B1, SLTM, VCP, VPS53, CPEB4, SKAP2, NPAS2, GNPDA1, SPAG9, AKR1B1, SLC2A6, SLC35E3, UBE2H, SLC25A37, VOPP1, PDXK, SLC25A13,
DCAF7, RPS11, SLFN5, KIF5B, SND1, GLG1, GDF15, HUWE1, NAP1L1, KCNK6, ACAP2, PPFIBP1, COX5B, SBNO1, CDK6, SMAD3, KYNU, CA12, GSK3B, TARS1, HNRNPUL1, KMT2C, RPLP0, RPL8, KLF7,
SOS2, CEBPZ, RAB27B, DNAJC7, HMBOX1, SLC35F3, RDH11, SPOP, TRIB3, EEF1A1, TMC5, CHD8, FGF13, PLAAT3, LAMA4, PHGDH, WDR12, ABCC1, SF3B3, KIF1B, EEIG1, RBM15, ACSL3, CTNNA1, CREBBP,
TRAP1, FDFT1, IFT54, FBL, STAU1, TOM1L2, HCFC1, FLNB, RNASE3, VDAC1, RPL7A, NUFIP2, RNF10, HSPH1, RPLP2, SNRNP200, IQGAP1, TMPRSS4, ELOF1, EEA1, UBAP2, MFSD12, BBX, EXT1, ECE1,
ITSN2, ARHGEF12, GPR39, TNFRSF10A, MYO1B, SNX9, IKBIP, KIF2A, TPT1, DST, MYO5C, SHARPIN, DDX3X, RPL11, RAB11FIP1, NECTIN3, SERINC3, SMC4, KRT19, FBXO11, UBP1, CLTC, CHD9, FA2H, FNBP1,
PLEKHB2, SCAF11, PIKFYVE, IBTK, UBQLN1, NCOA7, BICD1, RPS7, ILRUN, RPS19, IGFBP1, ABTB2, ZNF148, UBR4, CALCOCO2, AMBRA1, TTC3, CD2AP, RPS18, PARD6B, CWC27, TNS3, OSBPL8, UCHL1, KRT7,
POU2F1, INTS10, SUPT5H, PPP1CB, STXBP1, HMGCR, TCEA1, WAPL, KMT2E, ST3GAL1, HAVCR1, RPS23, LIN7A, ARHGDIA, TMEM120B, TMEM131, MESD, IRF2BPL, AREG, MINK1, NEBL, KDM4B, DYNC1H1, MGST1, RANBP2,
ZNF367, S100A6, URI1, TASOR2, ZNF654, RABGAP1, KLHL42, PRXL2A, TIAM2, RAN, PRAG1, DNMT1, CTSL, NFAT5, RARS1, ABHD2, MBOAT1, RPS29, SON, RHOQ, SMG1, HSD17B12, HM13, NDRG1, SPCS1,
DTNB, STXBP5, UBE3A, COTL1, PIK3CB, FUS, COBL, VEGFB, SECISBP2L, PLIN3, RPL31, NONO, CUL2, EVL, ARF3, TANC2, PRDM2, PHPT1, UBE4B, HPS3, WBP1L, RPS21, GATAD1, BCOR, HILPDA,
ATF4, ARPC2, ZMAT3, ARHGAP35, ANO10, KIAA0319, ERP44, EPRS1, KHDRBS1, SOS1, STK32B, HDHD3, HELZ, RAD21, BLTP1, CCDC6, SFPQ, CELSR1, ALKBH5, NBAS, HP1BP3, TBCA, MAPRE1, RARB, TMEM123,
KANK2, MORC4, SET, UBN2, THRAP3, MEF2A, NOL10, SESN2, ACADVL, EIF4E, RPL30, CARHSP1, BRD2, SHISA5, KRTAP11-1, RNASEH1, LIMS1, IER2, DGKG, CA8, YAP1, S100A11, ASCC1, SIL1, LGR4,
STK10, AATF, VEZT, NPM1, SNX29, RPS3, BHLHE40, NBR1, SEL1L, AGPS, TXNL1, TOM1L1, PIK3C3, LGALS3, PRNP, QKI, CCT7, MAP2K1, PTTG1IP, MRPL19, WDR33, SIPA1L3, CSNK1A1, PDCD6IP, MSN,
PSMB7, ZCCHC17, COG8, AHNAK, SEPTIN6, CDK5RAP2, MATN2, IFT172, DIS3L2, TRMT112, SRBD1, SPTLC2, CLIP4, MLF2, TFDP2, FOXP1, POLR2L, LARP4B, B4GALT5, MINDY2, TMBIM6, REV3L, ILF3, CDC73, RUNDC1

Decreased expression (500):
PDE4D, PDE10A, MYO1E, ABCC3, PDE3A, PTGR1, CUX1, CNTN1, SLC12A2, FN1, EHBP1, CSGALNACT1, JMJD1C, SHANK2, ABCC2, CACNA1D, MTUS1, LPGAT1, RHPN2, CYP24A1, ANXA4, ABCC4, RAB10, IGF1R, WWOX,
MAP7, MYO10, PDE4B, RERE, AGR2, GPATCH8, BCL2L1, CRIM1, MED13L, SLC22A3, MUC5B, ERC2, ANK3, CNTNAP3B, MUC5AC, ZSWIM6, TTC17, ELMO1, RNF19A, PMEPA1, CNKSR3, FAM107B, ST6GAL2, BCAS3, TPM4,
NFIA, EVA1C, WWC1, SPIDR, CLU, ARHGAP26, PKP4, NT5C2, RBM47, TM4SF20, ALDH1A1, KRT8, SLC39A11, BASP1, GALNT10, AOPEP, FILIP1, CMIP, SLC23A1, EZR, GPRC5A, BAIAP2L1, LITAF, ABTB3, PM20D1,
SEPTIN9, ARHGAP12, CACNA2D1, BICC1, PDE7B, TEAD1, ANXA2, CLIP1, ZBTB20, LRPPRC, LRMDA, YWHAQ, OPHN1, SRPK1, BMPR1B, KANSL1, RALGAPA1, PTGES2, SERPINE1, GPC6, MARK3, PRKDC, MACROD2, IGFBP4, MSH3,
SNAP25, FOXK1, PBX1, CMSS1, TBC1D8, PLA2G4A, PTPN12, SETBP1, MCU, TOP2A, CLDN2, KIF13B, SBF2, FGB, GMDS, TNRC6A, FAF2, SLC45A4, UBE2K, ARHGEF28, IGF2BP3, TNPO3, TFPI, PON2, HGD,
MLPH, LIMCH1, FGA, FANCI, IFT88, PACS1, MDN1, ADNP, CNNM2, PDE8A, STAG2, FTO, UBR5, ARID1A, TM4SF1, RBFOX3, GPHN, DIP2B, NPLOC4, NUP107, TM4SF4, ATP1B3, RFWD3, CDC42BPA, CLASP2,
LRRFIP2, TMEM135, SMAD2, CYFIP1, SINHCAF, GCNT2, PICALM, PDE7A, TRIM37, EPS8, TCF12, PRSS23, NCOA2, RPRD2, PRKCA, LSM14A, TXN2, BABAM2, POC1B, FHIT, SLC22A23, ST8SIA4, KIFC3, EPB41L4A, LRBA,
PPP1R13B, UACA, PHLPP1, SLC38A10, HEATR1, MPG, VPS13D, NRCAM, PROC, C5, MSI2, SLC25A2, MYO19, ANTXR1, TACC2, AHI1, SFXN5, GTF2I, SHLD1, PPP4R3B, MAGED1, EIF4G3, GTPBP4, CDR2, ASXL1,
R3HDM1, ICE2, UBE2L3, ATXN2, TNFSF15, UBXN2A, LAMB1, PROCR, LIMD1, PDXDC1, KDM6A, PAPPA, RPS20, NTRK3, EXOC6, MAML3, PDLIM5, PLCE1, SLC35B4, UNC13B, NEDD4L, LRRC23, GOLM1, LASP1, ERRFI1,
CKAP5, CLIP2, PARD3, HELLS, SMYD3, SMG6, PHIP, BAZ2B, PIAS1, RDX, CLASRP, UBE2G1, GNE, SHLD2, UBN1, DOCK9, TTC7A, AVL9, LMTK2, TMOD3, COBLL1, ITGB1, BSG, TBC1D5, GULP1,
SF3B1, ETFA, COL4A4, ARHGAP24, TFF1, POLR1A, CTSD, PPP5C, ZMYM2, UBE3C, UNK, ATG5, NOP58, PROS1, IRS2, PTPRG, NCOR1, RAD9A, PLXNA2, EMP2, PDSS2, ZNF652, RFX2, NCKAP5, SPPL2A,
AP1S3, ARL15, ATP1A4, TUFM, TBL1X, DGLUCY, RHOBTB3, SMOC1, NRDC, ITFG1, SLC25A43, PSME4, IWS1, DENND5A, CFH, HEATR5B, SLC38A2, KIF15, BCAR3, FCGBP, CAND1, ZMAT4, PDS5B, CENPP, INAVA,
ABL2, MED12, NR4A1, CDC50A, SRFBP1, SLC4A7, ST3GAL3, TTC27, SLC7A7, SOAT1, MAP3K14, HDAC8, MCFD2, CGGBP1, TSLIG1, POTEF, TUT4, PCSK5, DNAJB14, MARCHF6, TBK1, RARRES1, HRNR, FAM168A, ATF7IP,
PTPN4, LRIF1, RPH3AL, ACYP2, ACTN4, MYO1D, CCDC125, ATP8B1, PI4KA, SCLT1, SLC27A2, ZZZ3, KNTC1, STRN, DDAH1, EPB41L1, ZFP36L2, EXOC6B, HOMER2, TMEM164, PDK4, YY1AP1, MTCL1, THSD4, SIPA1L1,
RAPH1, VASP, CPLX2, PRKAA1, DERA, NFATC3, PHACTR2, ZRANB3, TICRR, ZC3HAV1, RHBDD1, SCFD2, MARK4, METTL16, CSDE1, ATG7, PRKACB, SIDT1, SHROOM3, CHPT1, ANKRD44, BPTF, SNX1, CENPB, ATE1,
SRGAP2, WDR41, PRTG, SERPINA2, G3BP2, RNF111, RAB11FIP3, UBA2, KIF11, ASAP2, RIC8B, SMU1, TNFRSF10D, HNRNPF, LSG1, AP1M2, PSD3, FKBP5, RPL22, ENOSF1, RIN2, SAE1, MEIS2, THSD7A, PGM2L1,
CARS1, PLS3, INO80, PHYKPL, DIAPH3, FCHO2, TRAPPC9, C2CD3, SLC71A2, RBPMS, SPSB1, FAM168B, RASAL2, FZR1, NNMT, PTBP2, REV1, TXNDC12, MMS19, ETNK1, JUP, SRPK2, ZNF644, FGG, ARID1B,
DNM1, KIF3B, GRWD1, GGNBP2, CEP128, NR4A2, IL13RA1, MCM4, INVS, SPICE1, FAM13B, SUFU, PHF20, MGLL, NHERF1, MSRB3, HS2ST1, ARFIP1, SUPT4H1, RNGTT, FAT1, FOXJ3, TTC6, NIPBL, CSE1L,
REEP3, HIP1, MAPK8IP3, ZC2HC1A, RBMX, OS9, GABRB3, SLX4IP, NBEA, FRY, CALD1, YTHDC2, NIPSNAP1, ENTPD5, CEACAM6, SMARCA2, MYDGF, DUSP4, GEN1, LTBR, CERS6, MBD5, S100PBP, NUP205, SPATS2,
UBE2E2, NARS2, ATXN3, STK24, EPHX1, DYM, URB1, RBL2, FOXA2, GSE1, PRKCSH, UTP4, SLC44A1, MOK, DHX9, ANO6, RB1, VCAN, TMCC1, LIN52, PPP4R3A, CEACAM1, KANSL2, ERMP1, NBEAL1
